Gene list: CDK1 knockdown 96h HCC515
Species: Homo sapiens
Database: Enrichr library L1000 Kinase and GPCR Perturbations
Set type: genes differentially expressed after knockdown, knockout, mutation or overexpression of the named gene
Resource: https://clue.io/

Up-regulated or higher (300):
NPAT, IRGQ, ADCYAP1R1, FLJ20712, LPCAT4, H2BC13, VRK3, BPNT2, GOLGA6A, INPP4A, PHLPP1, BMP3, CBX8, RNF216, ZNF335, NFATC3, NOL6, PRPF31, EXOC6B, ZNF764, HMGB3P1, GTF3C4, PSD, ARHGEF12, PPIP5K1,
FMNL1, PPFIA3, NDST1, PWAR5, HEPH, FBXL18, CCDC121, REG1CP, LINC01711, MYO5A, PNKP, BIRC5, H3C1, CACNA1G, HOXC11, ZFP2, INCENP, ACHE, EZH1, ZNF214, EML3, EXTL3, TRAIP, H3-4, ARK2N,
ABCB6, BRF1, TECTA, DNMT1, DCAF15, SIK2, EGF, EDRF1, ZBTB6, PRKCG, DDX28, TSBP1, FAM110D, DPF1, ZNF234, SNED1, RACK1, ACSBG1, AKIRIN2-AS1, SAA3P, TLL2, ZNF518A, ITCH, ADAM10, NECTIN1,
KLHL25, TAOK2, TECPR2, CREBZF, BUD31, KDM4D, SPHK2, PLSCR3, CCT8L2, NRF1, VAC14, HNRNPU, EWSR1, ELL, SMARCD1, CEP162, CRY2, PNLIPRP1, ATXN7L1, RFPL3S, DMRT1, RUNDC3A, CATSPERZ, CSPP1, POLR1F,
ZNF614, ZXDB, DCHS2, FZD7, PIWIL1, ANKS1B, DDAH1, PRICKLE3, ZNF613, PEX26, PRKAA1, SLC2A11, CYP2A13, GPATCH8, PABPC4, RRS1, MLLT10, ZNF174, GIPR, H4C1, RITA1, HTR1D, POLL, CNNM2, DOCK5,
ESPL1, MED17, OR2S2, CTRL, GCM1, DNM1, POLG, PIK3R4, LMTK2, IL23A, FAM66D, IFNA6, CFAP68, GALK1, ERC1, ACTR3B, MAPKAPK5, SIRT4, TREH, HR, UBTF, SENP3, FLJ11710, PCDHB1, SNX29,
CDCA8, NOP16, HEXA-AS1, IL3, GRM7, TARDBP, ZNF254, OR1G1, GLUD2, NOS1, ZNF324B, CCIN, SLC37A4, LRRK1, SLC6A13, TRIM17, ADRB2, MTSS2, GRK4, ADAMTSL2, OR7A17, IQCE, KLHL21, DSTYK, BICRA,
SYNJ1, TOP3A, ZNF391, TMEM186, WSCD2, FFAR2, IQCC, NXPH4, APBB1, PIK3R2, TRADD, LOC729164, H2BC3, DTNB, CCDC7, SOCS7, PLEKHH3, GNAT1, SNORA21, PRO2964, BRD7P3, PPARD, KIF25-AS1, NUDT18, TIMM8A,
PDS5A, FAM174B, ZNF225, ADARB2, HNRNPA0, H2BC11, TIMELESS, MYO7B, DVL3, ARHGAP33, H2BC15, SMURF1, MTRF1L, SRRT, JHY, DCAF11, TMLHE, NR3C1, UBXN1, SBNO1, ARSA, NR2C1, C1orf159, CRH, SSX3,
PTPRJ, GRTP1, ABI2, RECQL4, APC, SMARCA4, CYLC1, FBXO24, SLC24A1, FAHD2A, CADM4, ELOA2, MROH9, MAP1A, STAP2, SAFB, LFNG, ATXN2L, RTF1, NCLN, AAK1, SLC49A3, YIF1B, IL13, CPA2,
BBS7, AKAP4, SNX29P2, GABRG3, DHRS2, CAMK2G, ZCCHC14, CPLX2, SGCD, SMG6, TMC7, RASAL2, IST1, RECQL5, RABEP2, FAM168A, PKDREJ, BUB1, SLC7A5, GAN, PICALM, PKLR, SNRNP200, PHF24, PCNX1,
SFPQ, FAM106A, ABCC5, ZHX3, GMIP, FNDC8, GADD45A, CPNE6, CAMKK2, CEP250, OR2H2, TAPT1, HABP4, ZNF484, MRE11, PKNOX1, KIF1C, CADPS, CRYGB, SPTBN5, PRKCE, FKBP6, MBL1P, GSPT1, RHEB

Down-regulated or lower (300):
ABCD4, ACAT2, ACKR2, ADAM20, ADAMTS12, ADAMTS6, ADAMTS7, ADAMTS8, ADAMTSL3, ADGRE1, ADGRF1, AFF3, ALOXE3, AMELY, ANGPTL8, AOC4P, APAF1, APBA1, ARHGEF15, ARL4D, ARR3, ART1, ASCL3, ASF1A, ASIC4,
ASIP, ASMT, ATP1B1, ATP5PO, AVPR2, BCAP29, BFSP2, BICDL1, BRSK2, BTF3, C22orf46P, CCHCR1, CCNB1, CCZ1, CDC45, CDK1, CDK13, CDK6, CDKL2, CDX4, CENPO, CETN3, CFAP70, CHRM2, CHRM4,
CHRNB3, CIITA, CLDN9, CNGB3, CNTFR, COL4A4, COX10, CPLANE2, CRB1, CRHR2, CRTAM, CRYGA, CSRP1, CTAGE1, DAXX, DERA, DGCR6L, DIAPH2-AS1, DNAH9, DRG2, EDA2R, EEF1A1, EIF4G3, ELAC1, ENTPD2,
EPM2A, EPO, ERG28, ESR2, ETV3, EXOG, EYA3, F2RL3, FAM120C, FBXW10B, FCGR1A, FCN2, FETUB, FOXE3, FOXL1, FRMD8, FRS3, GART, GAS8-AS1, GAST, GGTLC2, GH2, GHRHR, GJA9, GMEB1,
GNAS, GNRHR, GPR31, GPR32, GPR50, GPR52, GRM1, GRM2, GTPBP1, GVINP1, HCN4, HDAC2, HECW1, HERC3, HLA-DOA, HNF1A, HOXD10, HRH2, HTR1A, HTR3B, HTR7, ICOSLG, ID2B, IER3, IFNA10,
IFNA4, IFT27, IGLV6-57, IL12RB1, IL36A, INE1, INPP5B, INSL6, INTS7, ITGAE, ITGB3, KCNA2, KCNAB3, KCNB2, KCNC3, KCNIP2, KCNJ14, KIF25, KIF5A, KLHL1, KLHL22, KMT2D, KRT18, KRT32, KRT76,
KRT84, LOC100129648, LOC100130741, LOC145678, LOC220077, LPAL2, LRRC3, LTB4R, MC5R, MED31, MED8, METTL5, MIIP, MKKS, MMP27, MOB4, MOGAT2, MOSPD2, MRPL18, MRPL19, MSH3, MTHFR, MTMR8, MUC8, MUSK,
MYCT1, MYH15, MYL7, MYO15A, NCR2, NEUROD4, NEUROD6, NOS2, NPY6RP, NSD3, NT5M, NUDT7, NUMA1, OR2B2, OR2H1, OR5I1, ORC4, P2RX3, P2RY4, PARN, PAX4, PCDHGB6, PCNX2, PDCD1LG2, PDE6G,
PDE7B, PDGFB, PEX3, PFKFB1, PLA2G3, PLCB2, POFUT2, POP4, POU3F4, PPP2R5A, PPP6R3, PRKAG2, PRKN, PRR34, PRY, PTGER3, PTPN1, PVT1, PYGO1, QTMAN, RARB, RER1, RGSL1, RHO, RIC3,
RNF185, RNF41, RNF8, RPGRIP1, RPL10, RPL12, RPL14, RPL15, RPL23A, RPL24, RPL27, RPL41, RPL7A, RPL9, RPLP1, RPLP2, RPS15A, RPS16, RPS18, RPS20, RPS24, RPS3A, RPS6, RRH, RRP1B,
RUNX2, SDF2, SDHD, SIX5, SLC22A14, SLC30A5, SLC4A5, SLC5A4, SLC66A1, SMAD9, SNTB2, SOX1, SPN, SSTR5, SSX7, ST7L, SUCLG1, TAAR2, TAAR5, TBX4, TCP10L, TFDP3, TFEB, TLR6, TMCO1,
TMED10, TMEM238L, TNNI3K, TNR, TPMT, TPT1, TRBV10-2, TRPV4, TSPAN9, TTC21B, TTC22, TTTY2, TUB, ULBP1, URB1, USP16, VPS45, WFDC8, WRNIP1, YJU2, ZMYM6, ZNF205-AS1, ZNF208, ZNF221, ZNF286A
